Organism: Homo sapiens
Source: Harmonizome dataset CM4AI KOLF21J CRISPRi Gene Perturbation Atlas
Set type: gene perturbation
Association: gene-gene perturbation associations by differential expression of gene A following perturbation of gene B
Measurement: gene expression by RNA-seq

Increased expression (293):
LOC390937, RAI2, HCRTR1, PNMA6A, PDYN, PCDHB4, PCDHB6, GPR151, HES3, UNC13C, NCF1, PKD1L1, GRXCR2, MYBPC1, ZBTB42, GIP, WDR87, TBX20, HBA2, P2RY8, KLHL34, ZNF582, HLX, ZNF285, CD5,
CFAP74, INHBB, FGF20, DNAJC5B, SLC6A1, MAP3K7CL, ADTRP, UCP3, MTAP, AOX1, CRX, FAM229A, PLK1, KYNU, LONRF1, WNT8B, BRICD5, HBZ, CRYGN, HLA-DRB5, CYP26A1, BMP3, CA10, TNS4, HBA1,
PDE7B, PTH2, SLC15A4, ARHGAP36, C6orf58, OLIG1, TNFSF10, SHCBP1L, MTERF3, FBLN5, NCKAP1L, B3GALT4, SHISA7, PGBD4, CIMIP2C, ELFN2, HAO2, ZNF721, ZNF525, TRAPPC3L, CAPN3, RIPK4, TRPC7, ADGRG7, GLP1R,
CIMAP2, KRT86, JADE3, FIMP1, SMIM36, TCIM, ZC3H11C, CPNE8-AS1, SPMIP8, DEFB109B, H4C14, TMEM238L, CFAP73, SPDYE10, NFILZ, CCNP, SPACDR, FLACC1, CIROP, CFAP119, CEACAM8, SLC2A2, CXCL16, CXCL14, ULBP1,
MEOX2, COL6A6, MEDAG, PPP4C, DAO, TNFRSF19, MAGEB2, TNFSF13B, PRB2, CAPN14, SOX21, ZIC4, TACSTD2, PROX1, SMPX, RPSA, CMKLR1, SERPING1, FAM228A, HSH2D, MROH5, ZG16B, WNT9B, ARHGAP15, GJD2,
AWAT1, RPL13, SULT4A1, LPAR2, RGSL1, CEBPA, CDC20B, AMIGO1, HSD17B13, S100A13, C11orf96, FAM50B, CYP2C18, DPRX, CXCR4, DCLK3, OXSM, LCT, DNAH12, OXGR1, ITLN2, SHOX, TMIGD2, ZMYND12, SPRN,
DCAF12L1, TIGIT, EBF4, KCNK2, PKD2, RSAD2, DNAJB12, RGS11, WFDC1, HPD, SLC11A1, KCNA7, ABI1, RSPH9, ADAM11, CNR2, C10orf105, TEX29, ADRA2A, GJC2, GOLGA8H, CCDC178, CHMP5, ITGAL, CSDC2,
NADK2, DAPL1, CBX8, PMP2, EMP1, C2CD4B, BCO1, KLK15, FBXO40, C20orf144, TEX12, HLA-DOA, CEL, FCRLB, INSM1, TRHR, HIGD1C, RP1, GPRC5A, EMCN, RTP1, MYL7, MYL5, ADAM29, PADI6,
HLA-DPA1, LANCL3, OR4M2, MIXL1, MAFG, HRC, FXYD2, LTBR, PRSS21, BTBD19, ACRBP, IL17C, FAM161B, TGM4, KCNK16, PTCRA, NOS2, PFKFB1, POTEF, SLC51B, TRPM2, TOMM40L, DISP2, MFNG, FITM1,
SSX5, SEC24C, EMC7, CIB2, MT1G, GTF2IRD2, SEPTIN11, GPM6A, MRPL43, TMX1, TUBG1, ERGIC2, MTX3, PSD3, KRTCAP2, SOD3, CPNE5, ZNF555, KMT2A, RTL10, SRGAP2B, MLYCD, INVS, PARP6, RASL10B,
EEF1A1, ITIH5, TFCP2, NFASC, TCF7, DCAF4, AFF1, UBL7, GPC3, DENND6A, PKIG, FYRD1, CSDE1, SPRY1, CNNM4, NPHS1, CEP85, ZNF613, SNX30, DNAJC2, CMC1, UQCC2, ANKRD10, TMEM229B, TMEFF1,
FBXO7, CNTNAP2, VGLL4, FUT8, ATRN, ZNF22, RAD21, NENF, NECAP1, CAPN15, CPAP, SUOX, KMT2B, SAP30BP, HSPA13, PKD2L2, PCBD1, SPON1

Decreased expression (165):
F3, ZDHHC1, NOS3, LEF1, C17orf100, RSPH14, UBR3, TNS2, AZU1, GAS1, MAEA, EID1, PRSS50, INSIG2, STAC2, PABPC1L2A, FRZB, ECE2, TTYH2, BANK1, HIVEP3, GINS2, MASTL, PITRM1, CHAMP1,
ABCG4, BAAT, HSBP1L1, TRPV3, EHD1, CCDC60, EPHX4, RCSD1, KCNIP2, AKR7L, FER1L6, FOSL2, FGF8, IRF7, PRB3, DNAH3, TCEAL4, OVCH1, MICAL2, CCDC144A, PSMC3, BCO2, LINC02762, MYO15A, SVOPL,
CLBA1, INSYN2A, GFUS, KBTBD3, CWC27, BBOX1, LRRC19, SANBR, DHFR2, CFAP90, C19orf85, PYY, CDC42EP4, SMIM47, INSL3, NOTCH4, H4C11, MRPS6, SOS2, RHBDL1, CARHSP1, HNRNPU, SLC2A7, ZFPM2, UHRF1,
LAYN, LMNTD1, TMEM196, HSP90AA1, NUP210, INPP4B, DUSP7, CNTD1, PRSS3, HAT1, MRPL15, MTUS1, AKR1B1, SCN4B, DNAJC12, ENOX1, USP18, UGDH, HPDL, KRT7, PYGM, TMEM243, DENND3, NUDT10, GLA,
SGCE, INAFM1, VAMP1, SLC39A13, DDX31, SHROOM2, THAP8, TUBB2A, ACO1, RAB34, SLC6A9, HPS6, VIL1, ETHE1, LOC730098, VAV2, TSPEAR, S1PR2, LDLR, DEXI, SERP2, ATAD1, BID, ZNF354B, MLST8,
TLCD4, SRSF11, ZNF644, SYNRG, PHYHD1, SCRIB, DAB2, EFNB1, TSLIG3C, CCDC32, N4BP2L1, COBLL1, GABRQ, FAM89A, PLEKHB1, METTL23, GNG3, SIGLEC10, SH2D5, NLRC4, PON3, RNPEP, SHOC2, ANTKMT, RPS19BP1,
VOPP1, ZNF883, PCNA, RND2, RARA, ZDHHC13, CLIC1, RIOX2, LSR, LAMC2, EPCAM, HSPD1, ZNF564, FAAH, SEMA3D

Gene set: MRPL2
mitochondrial ribosomal protein L2. Mammalian mitochondrial ribosomal proteins are encoded by nuclear genes and help in protein synthesis within the mitochondrion. Mitochondrial ribosomes (mitoribosomes) consist of a small 28S subunit and a large 39S subunit. They have an estimated 75% protein to rRNA composition compared to prokaryotic ribosomes, where this ratio is reversed. Another difference between mammalian mitoribosomes and prokaryotic ribosomes is that the latter contain a 5S rRNA. Among different species, the proteins comprising the mitoribosome differ greatly in sequence, and sometimes in biochemical properties, which prevents easy recognition by sequence homology. This gene encodes a 39S subunit protein that belongs to the EcoL2 ribosomal protein family. A pseudogene corresponding to this gene is found on chromosome 12q. Alternative splicing results in multiple transcript variants encoding distinct isoforms. [provided by RefSeq, Jul 2014] (NCBI Entrez Gene Database, 51069)
